Gene set: CPC019 HCC515 6H-BRD-K93605482-10.0
Species: Homo sapiens
Database: Enrichr library LINCS L1000 Chem Pert
Set type: genes differentially expressed after treatment with a drug or compound
Resource: https://clue.io/

Up-regulated or higher (36):
- ABI2 (abl interactor 2)
- ACAA2 (acetyl-CoA acyltransferase 2)
- ALDH3A2 (aldehyde dehydrogenase 3 family member A2)
- AP3S2 (adaptor related protein complex 3 subunit sigma 2)
- APOBEC3A (apolipoprotein B mRNA editing enzyme catalytic subunit 3A)
- ARHGEF18 (Rho/Rac guanine nucleotide exchange factor 18)
- C1orf54 (chromosome 1 open reading frame 54)
- CA5BP1 (carbonic anhydrase 5B pseudogene 1)
- CASKIN2 (CASK interacting protein 2)
- CDK10 (cyclin dependent kinase 10)
- CDKN2A (cyclin dependent kinase inhibitor 2A)
- CEP68 (centrosomal protein 68)
- CLDN18 (claudin 18)
- CLU (clusterin)
- COPS8 (COP9 signalosome subunit 8)
- CORO1A (coronin 1A)
- CYP1A2 (cytochrome P450 family 1 subfamily A member 2)
- ECEL1 (endothelin converting enzyme like 1)
- ENDOU (endonuclease, poly(U) specific)
- ISL1 (ISL LIM homeobox 1)
- KCNK15 (potassium two pore domain channel subfamily K member 15)
- KDM3A (lysine demethylase 3A)
- LEPR (leptin receptor)
- MMP1 (matrix metallopeptidase 1)
- NEU2 (neuraminidase 2)
- NOLC1 (nucleolar and coiled-body phosphoprotein 1)
- NPEPL1 (aminopeptidase like 1)
- NPHP4 (nephrocystin 4)
- NR0B1 (nuclear receptor subfamily 0 group B member 1)
- NR0B2 (nuclear receptor subfamily 0 group B member 2)
- PCDH7 (protocadherin 7)
- PKLR (pyruvate kinase L/R)
- PRRC2C (proline rich coiled-coil 2C)
- REEP4 (receptor accessory protein 4)
- SIRT3 (sirtuin 3)
- TBC1D1 (TBC1 domain family member 1)

Down-regulated or lower (52):
- ZNF91 (zinc finger protein 91)
- BCAT1 (branched chain amino acid transaminase 1)
- ST8SIA3 (ST8 alpha-N-acetyl-neuraminide alpha-2,8-sialyltransferase 3)
- PVR (PVR cell adhesion molecule)
- SGCB (sarcoglycan beta)
- NPHS2 (NPHS2 stomatin family member, podocin)
- CD68 (CD68 molecule)
- DDX19A (DEAD-box helicase 19A)
- CENPM (centromere protein M)
- HLA-DRA (major histocompatibility complex, class II, DR alpha)
- ITM2B (integral membrane protein 2B)
- FPGS (folylpolyglutamate synthase)
- IMPG2 (interphotoreceptor matrix proteoglycan 2)
- P4HA2 (prolyl 4-hydroxylase subunit alpha 2)
- DPYD (dihydropyrimidine dehydrogenase)
- NR2E3 (nuclear receptor subfamily 2 group E member 3)
- GATA3 (GATA binding protein 3)
- BCAT2 (branched chain amino acid transaminase 2)
- CD44 (CD44 molecule (IN blood group))
- AGL (amylo-alpha-1,6-glucosidase and 4-alpha-glucanotransferase)
- NOP14-AS1 (NOP14 antisense RNA 1)
- CACYBP (calcyclin binding protein)
- B9D2 (B9 domain containing 2)
- APIP (APAF1 interacting protein)
- ATG12 (autophagy related 12)
- NMT1 (N-myristoyltransferase 1)
- CCNB1 (cyclin B1)
- COL8A1 (collagen type VIII alpha 1 chain)
- LILRB3 (leukocyte immunoglobulin like receptor B3)
- SLC2A6 (solute carrier family 2 member 6)
- NTRK2 (neurotrophic receptor tyrosine kinase 2)
- ANO2 (anoctamin 2)
- AURKA (aurora kinase A)
- ZNF83 (zinc finger protein 83)
- IER3IP1 (immediate early response 3 interacting protein 1)
- ZNF821 (zinc finger protein 821)
- EPHA3 (EPH receptor A3)
- ACO2 (aconitase 2)
- GSTM1 (glutathione S-transferase mu 1)
- CIB2 (calcium and integrin binding family member 2)
- ANK2 (ankyrin 2)
- UBE3C (ubiquitin protein ligase E3C)
- TSR3 (TSR3 ribosome maturation factor)
- ATN1 (atrophin 1)
- PRLH (prolactin releasing hormone)
- CD84 (CD84 molecule)
- HNRNPA3 (heterogeneous nuclear ribonucleoprotein A3)
- OPLAH (5-oxoprolinase, ATP-hydrolysing)
- ZNF862 (zinc finger protein 862)
- ARFRP1 (ARF related protein 1)
- DSCR4 (Down syndrome critical region 4)
- CAPN1 (calpain 1)
